# GSK3A KD HUMAN GSE35200 SAMPLE 211

Organism: Homo sapiens
Source: KEA3, kinase perturbations GEO library
Content: genes that change after a single kinase is perturbed (GEO study)

Genes (300):
EIF4EBP1, PRMT1, RPS3A, GHITM, PRPF8, PLAC8, CFL1, HMGN2, NOL11, DNAJC2, HEATR1, NOLC1, HSP90AB1, MSH2, VDAC1, LOC643287, RPS25, RPL19, EPRS1, NDUFV1, TIMM8B, PFN1, RPS15, PUS7, PSMA6,
MTHFD2, NDUFAB1, PPA1, HSP90AA1, GNL3, ODC1, LOC730107, C1QBP, LOC728900, EIF3D, DRG1, TCERG1, NOP56, POM121, LOC728672, TUFM, MTDH, SNRPB, PALM2AKAP2, HNRNPAB, COA7, BMI1, RAP1A, SLC39A14, CKS2,
CCT6A, SATB1, CEBPB, PFAS, ATP5MC3, CCT8, EIF4G2, ARHGDIB, GLO1, NSF, NME1, NUCLEOLIN, HNRNPDL, HMGB2, ATP5PB, ZC3H15, SSB, PTMAP8, HSPA8, SERPINE2, CST7, NUCB2, UTP11, CCND2, RPS18,
HMGN1, PSMG1, HAT1, EIF1, DNTTIP2, PITPNB, MT2A, TMA7, HYPK, SNRPE, EAF2, H2AZ1, NHP2, TFB2M, RPL36, PRDX4, RUVBL2, PNP, PDHA1, EIF1AXP1, TIMM13, HSPD1, SRP72, CCT4, ZNF706,
NPM1, CCT2, PPP1R14B, ATP5F1B, RPL7, UQCRC1, MRPL4, BEX1, PTDSS1, LYPLA1, RPS16, PSMB6, SUMO2, DNAJC9, APEX1, TXNL1, GOLGA8EP, EIF5B, PA2G4, NDUFC1, RPS5P8, COX7B, NUCKS1, CYCS, GSPT1,
SRGN, COX6A1, PREB, SNRPF, XRCC5, PABPC3, SOD1, BCAS2, MTHFD1, TMEM123, TCP1, RPL21P119, DDX5, PAICS, FABP5P2, TMEM147, IRS2, RPL27, SYNCRIP, HSPH1, HNRNPA2B1, CENPU, UNG, MT1X, ATP5ME,
MIF, ELANE, EBNA1BP2, IMPDH2, CSE1L, EIF2S1, MRTO4, DARS1, NAE1, CSNK2B, NAA15, PTMA, GTF3A, RPF1, KARS1, NPM3, GPI, IER2, CFAP298, MYC, SRM, RPS27A, U2AF1, SRSF1, BOLA2,
LONP1, CHORDC1, HNRNPA1, ME2, DDX39A, SSR1, SMC1A, TRIM69, RPL30, H3-3B, GGCT, MYB, PEBP1, MPHOSPH10, NAA50, RBPJ, RSL24D1, P4HB, DHX15, CHSY1, RPL37, ANKRD28, HDGF, B4GALT5, RPA1,
UBE2E1, RPL32, MYCBP2, LAMP5, EIF2S2, RRN3, TMSB4X, LDHA, SLIRP, HNRNPR, RPL36AL, NSA2, TFRC, BUB3, LMNB1, EIF3K, RPL35, MRPL3, UBE2G2, YARS1, CUL4A, YBX1, SKIC8, PSMD6, TOP2B,
MEIS3, DDX21, SERPINB1, DDX1, SLC7A5, SRSF3, RPL7A, BZW1P2, MCM7, PCNA, AK2, HNRNPA1P50, ADI1, COPS2, LYL1, DNMT1, PTBP1, TPP2, HMGB1, LRPPRC, PRPF40A, HSPA9, NXF3, DDX18, SNRPG,
DKC1, PSMD14, NOP16, TSN, EIF3CL, C8orf33, EIF3J, ANP32A, RPS13, PRICKLE4, RPL34P27, EIF5A, CTSG, RRS1, FBL, CEBPZ, GFI1, GSTP1, ATP5MF, AZU1, MRPL16, ARPC2, ST13, SUMO2P3, LOC643576,
SPCS1, SERBP1, LOC643505, TESC, SRSF2, ZFP36L2, SSBP1, IMPA2, ZNHIT6, CEBPA, EEF2, RPL11, NUP43, PHB2, ILF2, RAN, UBA2, RPS17, RPS24, MCM6, EIF3B, HSPE1, SNU13, LSM7, HNRNPA3
